Organism: Homo sapiens
Source: Harmonizome dataset LINCS L1000 CMAP Chemical Perturbation Consensus Signatures
Set type: small molecule perturbation
Association: gene-small molecule associations by differential expression of gene following small molecule perturbation
Measurement: gene expression by L1000 assay

Increased expression (224):
RPL18 COPS8 PTENP1 IRF8 LY86 RPL12 PDZK1 NUTF2 NTSR2 LOC202181 LAMTOR2 FAU RPL5 BCAS4 STT3A RIDA GABPB1 SDHB PON3 ATP5PD UTY NCBP1 ATP5MC3 FEZ1 CDT1
NDUFS1 RPL29 BMP7 MAGOH USP9Y CALCRL IKZF3 CSH1 KCNA2 APLP2 KDELR1 DDX3Y ANAPC1 TSPAN32 OTUB2 PRKY SLC2A9 CTSE RPLP2 SMU1 ILF2 ART1 ARFIP2 SFTPD NDUFV2
RAC2 MOXD1 CA2 NDUFA7 RPS20 PRDX6 MOCS3 GRHL2 SELL CCT3 GDF9 DPM1 CD37 EIF5A SYMPK CHRNB3 HSPE1 GTF3C3 RPL28 RGS10 GHRH SP100 DRD5 BECN1 CARS2
JAK3 RPL36AL DHRS9 GNG5 IRAK3 RAD51C TEDC2 OR12D2 TACR3 MGAT5 ITPRID2 ZXDB UGT2B28 EDF1 HRAS NFYA IFNA10 GCM1 FAM30A MRPL18 NTF3 EIF1AY KCNA3 NDUFS8 LINC03124
TRHR ABCD3 RPL8 DDX60 EMX2 OASL MYB PPP5C OR7C1 CBL NDUFA10 NUCB2 RPL24 KDM5D HSP90B2P AAMP SOCS2 CARTPT SRSF1 LINC00472 CUL1 OAS2 WDR91 SERHL2 PDE4DIP
TGIF2 PSMD1 GLE1 UCP1 DLGAP2 KRCC1 PFDN2 TRAK1 TPGS2 P2RY10 ESD STK25 SSBP1 RPS6 ADPRH ELF1 PSMA1 NEK3 MAS1 TNFSF9 ZFTRAF1 EEF1B2 TPP2 NME1 YWHAB
RAB5IF HBS1L FUT7 NRGN TAF12 SIGMAR1 ACAT1 RAB3D MYO1B DISC1 PGC URI1 TRAK2 BICDL1 ADH1B IFNA17 TNFSF8 ZFY SNRNP40 MRPS12 NDUFB6 PDE6G NEDD8 BMPR2 MFF
SPTLC2 SRSF10 PPP6C EPHB4 RPL26L1 PARD6B STK24 RPAP1 PRRG3 TTLL4 RPN2 DNAAF11 NPM1 NDC1 CYP2J2 VPS53 SLC25A23 SLIRP SIRPB1 RPL10A IL10RB UBE2A RUSC2 NDUFA3 FRY
NPM3 CNTN6 TOMM22 ITGB5 IFNA4 GART RPL13 ZNF557 CD70 SFTPC NCR2 PLPPR2 ANXA5 BTF3 POLR2K HDC SNRPF CALM3 ARPC1A ATP5PO VDAC1 MTMR11 B3GNT2 CSTB

Decreased expression (181):
ANGPTL2, CERK, SPATA6, LDLRAD4, TRIB2, ARG2, VPS13C, CREBL2, LYRM1, FAM13A, WDR45, PPP1R11, TTC28, PHF1, RNPS1, ANK2, FBXO7, AGL, TWF1, MAN2A2, SOBP, SPAG7, OFD1, AHI1, CHKB,
GALNT1, MAGEA11, SOD2, CHFR, SLC10A3, DNM1L, CASP9, DENND5B, CEP63, CILK1, SCO2, OLFM4, DPP8, MINK1, CX3CL1, NUP50, BCL3, DUSP22, HES1, NID2, SPAST, TBC1D15, TRIOBP, BAG5, DALRD3,
ATG101, ENTPD4, PLA2G6, TRIM24, APEX2, PRPSAP2, CENPE, KAT2B, TMX4, FERMT2, RNF5, CDK19, ZEB1, PPFIBP2, CHN2, JUND, ALG13, FAM50B, UBQLN2, KHDRBS3, KCTD3, DPYSL3, NAA60, PER2, TP53BP1,
HMGN4, NACA4P, INPP5K, VGLL4, TRMT5, PITX2, TENT4A, PRSS16, APC, RHOQ, TTBK2, SCN3A, STAG1, CD247, RPAP3, LMF1, IDS, WDR59, CFAP45, ARF3, PAEP, SPSB1, ZFYVE16, SALL1, ARMCX6,
PROX1, LHPP, RRAGD, TRIT1, SCAPER, AIRIM, CLCN4, CBX7, PPIE, PGLYRP1, ABHD14A, RIPK1, CCHCR1, RYBP, TASP1, SPRED2, ETAA1, SLC25A13, GEMIN8, DNALI1, INSR, GRAMD4, ADM, MEIS2, POLR2A,
SSX1, TNMD, LRP2BP, HIF1A, ECT2, GFPT2, ADD3, S100A12, CRTC3, SRPK2, EIF2D, SIRT1, C1S, GALC, CCSER2, CNTN1, S100A13, DACT1, CHD9, SYNM, MAP4K3, STX2, BTN3A3, SMARCD1, GTPBP1,
ZBTB10, SOCS6, MOCS1, CLPS, RRAGC, RBPJ, MID1, WWP2, OS9, TBX3, EIF3L, JADE3, BBIP1, TOR3A, HNRNPH2, FOXO3, RAB29, USP22, PXDC1, MLYCD, TAGLN, PCOLCE2, TBL1X, ETFB, WBP11,
TXLNA, SMAD3, KIAA0319L, BTN3A1, CSNK1E, PFN2

Gene list: BRD-K80210288
